# Genes Up-Regulated In PC12 Htt-Q74 Vs PC12 Htt-Q23 Upon 48 H Of Induction PMID28499347

Organism: Mus musculus
Source: Enrichr library HDSigDB Mouse 2021
Set type: gene signatures collected for Huntington's disease research
Resource: https://www.hdinhd.org/

Genes (303):
Abhd14a, Abraxas1, Abtb1, Acot1, Acot4, Acsf3, Actl9, Acy3, Adprm, Afg2b, Ahsp, Ajuba, Akap14, Akap8l, Alad, Aopep, Aqp11, Armc9, Armcx6, Atat1, Atoh8, Atp6v1g1, Auh, Bdh2, Bet1l,
Bicc1, C1qtnf2, Capn3, Capsl, Casp6, Ccdc174, Ccdc28a, Cd74, Cdk2ap2, Cdkn1c, Cela1, Cfd, Chchd2, Chchd2l2, Chchd6, Cimap2, Clk4, Cndp1, Col4a1, Coq8a, Creld2, Cryab, Crybb2, Cryl1, Crym,
Cth, Ctsd, Cxcl16, Cyren, Daglb, Dipk1a, Dnaaf4, Dnm3, Drc4, Dvl3, Dync2i1, Dync2li1, Eaf2, Ece2, Ech1, Eci1, Eef2kmt, Efemp2, Egfl8, Elp6, Eola1, Ephx1, Ephx2, Ero1b, Exo5,
Fahd2a, Fam117b, Fam13a, Fam89b, Fars2, Fastk, Fbxl20, Fbxl4, Fbxo8, Fbxo9, Fbxw9, Fkbp14, Fxn, Gabarapl1, Gadd45a, Galm, Galnt11, Gatad1, Ghitm, Glrx, Gmpr, Golm1, Gpr146, Gpr160, Gpx8,
Grk6, Gsta13, Gstk1, Gstm2, Gstm5, Gstm7, Habp4, Hacd1, Hadh, Helq, Henmt1, Hibch, Hmces, Hmgcll1, Hmgcs2, Hoxd4, Hspa2, Htatip2, Htra4, Hus1, Hyal1, Iah1, Ifi44l, Ifitm1, Ifitm2,
Ift122, Ift80, Il15ra, Inpp1, Inpp5j, Iqcb1, Irf7, Kcnip3, Kctd13, Kifc3, Klhdc8b, Klhl35, L3hypdh, Lancl1, Large2, Lcmt1, Ldhb, Letm2, Lipt2, Lmln, Lrfn5, Lrpap1, Lrrc52, LTO1, Luc7l,
Lztfl1, Mab21l4, Marchf3, Mbip, Mccc2, Mcub, Metap1d, Mgmt, Mical2, Micall2, Mipol1, Mmab, Mocos, Morn2, Mterf4, Mtus2, Mx2, Ndufv3, Ngdn, Nhej1, Nhlrc1, Niban1, Nit1, Nit2, Nmrk1,
Nnmt, Nob1, Nppb, Nrn1l, Nsfl1c, Ntsr2, Nudt6, Olfml2b, Olfml3, Osgepl1, Osgin1, Parl, Pcolce, Pcolce2, Pdhb, Pdlim4, Pex5l, Pgap4, Phlda2, Pigv, Pinlyp, Plaat3, Plbd2, Plin5, Pln,
Polr1a, Ppcs, Prkn, Procr, Pstk, Pxmp4, Rab20, Rad52, Radil, Rasl11a, Rassf6, Rbfox3, Rbm4, Rbm4b, Rce1, Rerg, Rfesd, Rft1, Rgs13, Rit1, Rpusd4, Rsph6a, Scg5, Sdhaf4, Selenos,
Serpinf1, Sfxn4, Sgk2, Sh3kbp1, Sh3yl1, Sil1, Sirt3, Sirt4, Skida1, Slc25a26, Slc26a11, Slc33a2, Slc35d2, Slc39a3, Slc66a1, Slc9a2, Smim14, Smpd1, Smpd2, Snai2, Snca, Sncg, Snrnp48, Snx15, Sod2,
Spaca6, Spag1, Sparc, Spint2, Sqor, Ssc4d, Stap2, Stard3nl, Stim2, Ston2, Stox1, Strada, Styxl1, Taf12, Tap1, Tapbpl, Tax1bp3, Tcea3, Tesmin, Tgif1, Thap4, Tmed3, Tmem102, Tmem179b, Tmem205,
Tmem218, Tmem220, Tmem243, Tmem37, Tmem54, Tmem63c, Tmem86a, Tmod4, Tnfaip8l2, Tpd52l1, Trim54, Triqk, Tsku, Tspan15, Tyw3, Uba7, Ubd, Unc50, Uros, Utp23, Vnn1, Wfdc6a, Wnt10b, Wnt6, Wtip,
Ypel3, Zc3h8, Zfand2a

Study: PMID:28499347
